Organism: Homo sapiens
Source: CM4AI KOLF21J CRISPRi Gene Perturbation Atlas, Harmonizome

Up-regulated genes (248):
ANP32B, TMPRSS11A, KCNA7, NRN1, RARG, ZNF750, SCRG1, FAM186A, NHLH2, CLEC20A, HSD11B1, SPACA3, LGALS12, IL16, PRSS54, CT55, SYT5, TMEM53, SLC25A2, SLC23A1, BIRC3, ZNF593OS, FPR1, CST7, GALM,
EXOC3L4, SORL1, SLC13A2, SLC17A6, VSIG10L2, CHAT, INSL3, SYK, SPDYE6, ZNF564, ZNF860, SIX6, CIMAP2, MZB1, HLA-DMB, PABPC4, CSF3, TBX3, BPIFC, NPIPA6, SPANXC, FAM240C, MEIKIN, DHH, CACNG3,
TRPV6, SNX6, C11orf96, HEATR9, SLC17A8, CLPSL2, VN1R1, CIMAP1D, ZNF441, CTBP2, PLB1, LCN15, CASP4, SERPINA11, SIRPB2, BFSP2, SPRR2B, SPAAR, SCGB1A1, PDYN, SMIM14, DHRS11, AGAP5, THEM5, FAM221B,
SV2C, MUC13, STAP1, ANKRD1, C7, ZC3H12D, BSX, THTPA, TBCD, NUCKS1, NKX2-6, CNOT7, RAB7B, TRAF5, ERICH6, GOT1L1, AMIGO3, TAS2R50, UBE2L5, C1orf105, CORO6, UCP1, CSAG1, SMDT1, ADAM29,
DUSP29, CIMIP4, H2AC13, PTGDR, CATSPERZ, DISP2, TMEM87A, ICAM4, FGF10, MSMP, SZRD1, TMPRSS11D, TMPRSS15, LGSN, SP8, ETV2, CALHM5, CCL17, TEX13C, HSPB9, ASCL3, RGPD3, APOF, TMEM259, INAVA,
FBXW9, PDE1B, COXFA4L2, SLFN14, SPMIP7, TNFSF10, NUPR1, GPT2, SLX1A, NPAS4, PDCD2, LRRC66, LRRC73, WNT2, DUSP18, MGARP, AP1S2, MAP7D2, PPIL3, SLC36A3, TM4SF19, GRIN2D, WFDC11, QPCTL, MORN5,
WNT10B, SPAG4, MLLT11, WNT5B, WDR5, FIGLA, VCP, HHIP, ACP2, RAB44, SLC22A9, CALR, CFAP65, RXFP3, PCDHB9, CFAP184, OR52A5, DNAAF6, RRAD, ARAP2, ARHGAP20, ACAP3, POLE2, LYG2, OTP,
CLDN34, CTHRC1, ABCD2, HBA2, IQCF1, RBBP8NL, C11orf91, C10orf67, LCNL1, KCNJ1, RNASE6, EXOC1L, H2BC1, GATA3, SAMD7, HTR1B, PRDM1, F10, KLF1, ZNF844, CAGE1, ZNF470, CPA5, DRC12, OXT,
GBA3, NDST3, PRR35, TCF21, MIP, LPAR5, NADK2, SDHD, CNTNAP2, PYHIN1, FCER2, WDR74, HAMP, SMIM32, TECRL, GPANK1, SPINT3, IL2RA, SIM2, PHOX2A, LYVE1, ACKR1, IGFL3, TRIM22, ASB4,
OR52W1, MC4R, MAGEB1, PRKAR2A, FAM90A26, ZDHHC16, KLF9, LENEP, CCDC154, SPON2, TRERF1, TLR5, CEBPE, IL17B, FCRLB, NUTM2G, NRGN, CCL27, KAZALD1, OR52P1, ZBTB16, SPDYE11, KCNE1

Silenced gene: H3C2
